Organism: Mus musculus
Source: Enrichr library Gene Perturbations from GEO
Set type: genes differentially expressed after knockdown, knockout, mutation or overexpression of the named gene
Resource: http://www.ncbi.nlm.nih.gov/geo/

Up-regulated or higher (444):
Gm17748, Got1, Btf3l4, C77370, Fpgt, Zkscan4, Bend5, Eva1a, Spesp1, C030034E14Rik, Ggt1, Tesk2, Fancd2os, Faf1, Zc3h13, Zfp600, Lgals6, Morc1, Lipa, Hpdl, Txndc12, 4930447C04Rik, Pakap, Tspyl5, Lrrn4,
Magoh, Prph, D2Ertd173e, Mtus2, Ddx6, Zfp454, Pnma5, Slc25a28, Cdc20, Slc35f3, Nxn, 2700049A03Rik, Tmem181b-ps, Rnf11, Ift25, Elavl4, Toe1, Cyp4x1, Zfp141, S100a6, Magef1, Zfp1006, Kdm6a, Cpt2, Klk8,
Magohb, Col26a1, Myl7, Tmem69, Zfp979, Usp17la, Jun, Maoa, Nrdc, Prom1, Nostrin, Nrsn2, Zic2, Zfp322a, Dusp5, Pramel12, Foxj3, Mobp, Zfp820, Zfp931, Faah, Zfp991, Luzp1, Washc4, H2ac25,
Mob3b, L1td1, Ldhb, Mysm1, Gm2101, Pomgnt1, Kmt2e, Rlf, Zfhx4, BC068157, Eps15, BC062258, 2700079J08Rik, Zfp955b, 2610008E11Rik, C130073F10Rik, Lad1, Plaa, Cfap144, Slc38a4, Nphs1, Manba, Zc3h15, Nfyc, AA645497,
Fmr1nb, Bmp8a, Mrpl37, AU022751, Slc25a31, Alyreffm10, Akap9, Btbd19, Rarb, Cenpe, C80425, Exo5, Cap1, Cfap161, Plpp3, Zfp560, Plk3, Platr4, Adgra2, Dock7, She, Echdc2, Tuba3a, Zfp934, Scp2,
Ago2, Gprc5a, Crxos, Gm17546, Pramel13, Acbd3, Macf1, Duxbl1, Smc4, Eif1ad8, Msantd4, Zfp69, Slc15a1, Sgms2, Srsf12, Lrtm2, Zfp936, Kctd12b, Oma1, Amn, Tubb2b, Cidea, Tex19.1, Abcg1, Zfp691,
Nlrp4a, Zfp988, 2610528J11Rik, 2810013P06Rik, Dclk3, Esf1, Ppie, Crebbp, Zfp607b, Gm7969, Gli1, Kitl, Ppp1r36dn, Ndufb11b, Ephx2, Rnf169, Lpar1, Dph2, Gm17586, Fkbp6, Tal1, AF067061, Szt2, Ptgs2, Rtn1,
Serpinf1, Zfp133-ps, Rex2, Ammecr1, Cdh5, H2bc27, Slc39a6, Six4, Eif2b3, Ptprf, Lin54, Slc43a3, Chd2, Pramel3d, Foxa1, C330024D21Rik, Mks1, Sqle, Tle6, Lgi2, Galnt2, Entpd7, Slco4c1, Tmem218, Tceal1,
Phf11d, H4c11, Prpf38a, Akr1a1, Tusc1, Map7d2, Ppcs, H3c15, Mknk1, Mageb16, Adgrf5, Grk3, Ccdc120, Zfp26, Tram1l1, Zfp119b, Gm14632, Lrrc42, Rhox13, Plekhd1, Czib, Gas2l3, Capn3, Acyp2, Zp3,
Zfp229, LOC100504708, Svbp, Zyg11a, Gm14325, Sohlh2, LOC100505161, BC023969, Mmachc, Dipk1a, Ankrd49, Ebna1bp2, Gm1995, Efcab7, Tcstv2c, Scmh1, Psma8, Rab3b, Ash1l, Plet1, Cep15, Atg4c, Krt19, A930004J17Rik, Baz2b,
Aurkc, Cyct, Igsf3, Resf1, Csn3, Leprot, Arg2, Gm2897, Ppih, Selenop, Scaper, Dazl, Cspg5, Cpeb2, Stra8, Pramel7, BC080696, Tmem125, C230037L18Rik, Rims3, Ccdc163, Uqcrh, Efcab14, Gadd45a, Jak1,
Eif1ad6, Usp1, Pik3r3, Coa7, Zscan4a, Eif3a, Nipbl, Defb42, Gm1070, Stil, Stmn2, Lrrc41, BC005561, Rhox6, Dmrtb1, Xlr4c, Rock1, Hook1, Tm2d1, Uchl1, Cep135, Rara, Zfyve28, Stk26, Tubb2a-ps2,
Ipo13, Calhm6, Clps, Acp5, Atpaf1, Nlrp9b, Gm14419, Haspin, Sema3e, Bltp2, Epm2aip1, Nsun4, Sycp2, Slc35d1, Tm4sf5, 2510003B16Rik, Usp24, Slc9b1, Akirin1, Cfap91, Gpbp1, Stk31, Dhcr24, Cdkn1c, Pimreg,
Syce1, Gpbp1l1, Camk2b, Trit1, Prkaa2, Nrp2, Rb1cc1, Tnfrsf13c, Adrb3, Cox15, Ift74, Sox13, Tut4, Klf4, H4c3, Hmgn3, Zmpste24, 2410003I16Rik, Tubb3, Hgd, Tex12, Chchd2l2, Zfp105, Ssbp3, Dnajb3,
Urod, LOC102633824, Ctps1, Tmem35a, Esco1, Zfp975, Tgs1, Pars2, Gimap9, Ndufs5, Zcchc18, Gm6658, Kif2c, Gm14288, Cstf2t, Kti12, Ptch2, Eif4g1, Adgrg6, Smc2, Tmtc1, Zfp458, Tsix, Tmem181c-ps, Tppp3,
Sft2d3, Accsl, Ttc4, Gm2381, Cxcr4, Tlnrd1, Nefh, Rad54l, AI480624, Hivep3, Rhox9, Ttc39a, Sfmbt2, Tek, 1700024J04Rik, Fam193a, Itgb3bp, Jam2, Gcm1, Atp6v0b, Atp6v0e2, Taf7l2, Rec114, Fam178b, Myo1f,
Map10, Ccn3, Ipp, Map6, Slc2a1, Spata6, Zfp935, P3h1, Chrna5, Zfp287, Krtdap, Col9a2, Rerg, Dmap1, Rsph4a, Sorcs2, Dmrtc1c2, Zfp711, AU022252, H4c2, Noxred1, Smap2, Eola1, Pabpc4, Kank4,
Ino80dos, Ak4, Ndc1, D1Pas1, Rimkla, Bmp8b, Gabarapl1, Zswim5, Prr23a3, Rpl39l, Rbp1, Mier1, Thoc2, Caap1, Dnajc6, 4930422N03Rik, Fetub, Slco5a1, Gpx7

Down-regulated or lower (156):
1110006E14RIK, A030001D16Rik, Acadsb, AI448005, AI464196, Alox15, Amdhd2, Ap1s2, Apobec1, Apoe, Arhgap19, Arhgap45, Arhgdig, AW493563, Bahcc1, BB182297, Bcl11a, Bcl2l15, Bmp2k, Bst2, Btla, C130015C19, Calcoco2, Cdh2, Cep43,
Chchd10, Cisd3, Crybg3, Cstdc1, Cyp11a1, Cyria, Dars2, Derl3, Dhrs1, Dhrs4, Dpp7, Ebf1, Efhd1, Egfl6, Egr1, En2, Enpep, Esam, Exoc3l, Eya1, Fah, Fam111a, Fkbp10, Flot2, Flrt3,
Fndc4, Fstl1, Gab1, Gast, Gata3, Gm11772, Gm26688, Gna14, Gpatch3, Gpm6a, H2bc18, H2bc23, Hhex, Hmga2, Hmgcs1, Hoxb1, Hoxb13, Hoxb5, Hoxd1, Hoxd4, Igip, Ildr1, Insyn2b, Irx2, Kcnt2,
Klf15, Lefty2, Lemd1, LOC100505173, Lpin1, Lpxn, Fez1, Map3k8, Meis1, Meis2, Mest, Mir100hg, Mir9-2hg, Mirg, Mmp11, Moxd1, Mras, Mrc1, Ms4a4d, Msn, Niban1, Nkx6-3, Npr3, Ntaq1, Optn,
Mia, P2rx3, Paip1, Pam, Pbx1, Pdgfrl, Pepf, Phactr3, Pim2, Pla2g7, Plvap, Pou3f1, Pou4f2, Prdm1, Ptk7, Pura, Rabl3, Ralgapa2, Ranbp17, Rhbdd1, Rmst, Rxrg, Sat1, Scube2, Serpine2,
Sfrp1, Slc27a3, Slc7a11, Sncg, Sned1, Snhg3, Sox6, Spidr, Spns1, Ssbp2, Sumf1, Syt13, Tafa4, Tbx15, Tekt2, Tesc, Tex13b, Tfap2a, Tm7sf2, Tmem267, Tnfaip6, Tpp1, Ttc23, Ttr, Ttyh3,
Twist1, Ugdh, Vat1l, Vpreb1a, Wt1, Zfp867

Gene set: Rara KO mouse GSE31280 sample 1677
Study: GSE31280
